# CA-73-BW50_10uM

Organism: Homo sapiens
Source: Harmonizome dataset NIBR DRUG-seq U2OS MoA Box Gene Expression Profiles
Set type: drug perturbation
Association: gene-drug perturbation associations by differential expression of gene following drug perturbation
Measurement: gene expression by RNA-seq

Dose=10uM, TG101209, Jak2 Inhibitors;Apoptosis Inducers targeting JAK2 (Novartis, 16722832)

Increased expression (128):
- EIF4EBP1 (eukaryotic translation initiation factor 4E binding protein 1)
- IL18 (interleukin 18)
- ATF4 (activating transcription factor 4)
- VGF (VGF nerve growth factor inducible)
- FTL (ferritin light chain)
- DDIT4 (DNA damage inducible transcript 4)
- FTH1 (ferritin heavy chain 1)
- PHGDH (phosphoglycerate dehydrogenase)
- RPL37 (ribosomal protein L37)
- DHRS2 (dehydrogenase/reductase 2)
- MT2A (metallothionein 2A)
- SLC1A5 (solute carrier family 1 member 5)
- RPL28 (ribosomal protein L28)
- TXNRD1 (thioredoxin reductase 1)
- RPL4 (ribosomal protein L4)
- KRT81 (keratin 81)
- EEF1D (eukaryotic translation elongation factor 1 delta)
- GPX4 (glutathione peroxidase 4)
- CSRP1 (cysteine and glycine rich protein 1)
- FHL2 (four and a half LIM domains 2)
- CDPF1 (cysteine rich DPF motif domain containing 1)
- SQSTM1 (sequestosome 1)
- CHAC1 (ChaC glutathione specific gamma-glutamylcyclotransferase 1)
- CCN2 (cellular communication network factor 2)
- SFTPA2 (surfactant protein A2)
- NUPR1 (nuclear protein 1, transcriptional regulator)
- MT1E (metallothionein 1E)
- SLC3A2 (solute carrier family 3 member 2)
- RPL19 (ribosomal protein L19)
- RPS2 (ribosomal protein S2)
- TPT1 (tumor protein, translationally-controlled 1)
- MYL12B (myosin light chain 12B)
- MRPL13 (mitochondrial ribosomal protein L13)
- CLU (clusterin)
- SERPINE1 (serpin family E member 1)
- ASS1 (argininosuccinate synthase 1)
- SNRPD2 (small nuclear ribonucleoprotein D2 polypeptide)
- RPS11 (ribosomal protein S11)
- TIMP1 (TIMP metallopeptidase inhibitor 1)
- SDC4 (syndecan 4)
- EIF1 (eukaryotic translation initiation factor 1)
- PYCR1 (pyrroline-5-carboxylate reductase 1)
- RPL36 (ribosomal protein L36)
- RPL15 (ribosomal protein L15)
- SHMT2 (serine hydroxymethyltransferase 2)
- NFKBIA (NFKB inhibitor alpha)
- SERF2 (small EDRK-rich factor 2)
- EIF3L (eukaryotic translation initiation factor 3 subunit L)
- RPS18 (ribosomal protein S18)
- RPS28 (ribosomal protein S28)
- IER2 (immediate early response 2)
- PCK2 (phosphoenolpyruvate carboxykinase 2, mitochondrial)
- RACK1 (receptor for activated C kinase 1)
- TRAF1 (TNF receptor associated factor 1)
- MFGE8 (milk fat globule EGF and factor V/VIII domain containing)
- CCND2 (cyclin D2)
- GRN (granulin precursor)
- RPL13A (ribosomal protein L13a)
- PHPT1 (phosphohistidine phosphatase 1)
- RPL12 (ribosomal protein L12)
- BEST1 (bestrophin 1)
- MAFF (MAF bZIP transcription factor F)
- FKBP9 (FKBP prolyl isomerase 9)
- SHC1 (SHC adaptor protein 1)
- GDF15 (growth differentiation factor 15)
- CST3 (cystatin C)
- MXD4 (MAX dimerization protein 4)
- KRT34 (keratin 34)
- CYFIP2 (cytoplasmic FMR1 interacting protein 2)
- RPL26 (ribosomal protein L26)
- EPHA2 (EPH receptor A2)
- EEF1A1 (eukaryotic translation elongation factor 1 alpha 1)
- RPL3 (ribosomal protein L3)
- PHC2 (polyhomeotic homolog 2)
- RPS16 (ribosomal protein S16)
- PMEPA1 (prostate transmembrane protein, androgen induced 1)
- BBC3 (BCL2 binding component 3)
- ANAPC16 (anaphase promoting complex subunit 16)
- PLK3 (polo like kinase 3)
- HRNR (hornerin)
- ITGA3 (integrin subunit alpha 3)
- TNIP1 (TNFAIP3 interacting protein 1)
- NFKBIE (NFKB inhibitor epsilon)
- HERPUD1 (homocysteine inducible ER protein with ubiquitin like domain 1)
- NOP53 (NOP53 ribosome biogenesis factor)
- TMEM255B (transmembrane protein 255B)
- RPL27A (ribosomal protein L27a)
- DDOST (dolichyl-diphosphooligosaccharide--protein glycosyltransferase non-catalytic subunit)
- WBP1 (WW domain binding protein 1)
- NQO1 (NAD(P)H quinone dehydrogenase 1)
- RNF181 (ring finger protein 181)
- OXA1L (OXA1L mitochondrial inner membrane insertase)
- RAPGEF1 (Rap guanine nucleotide exchange factor 1)
- PHLDA3 (pleckstrin homology like domain family A member 3)
- OPLAH (5-oxoprolinase, ATP-hydrolysing)
- FLNA (filamin A)
- AVPI1 (arginine vasopressin induced 1)
- SPTAN1 (spectrin alpha, non-erythrocytic 1)
- PPDPF (pancreatic progenitor cell differentiation and proliferation factor)
- APLP2 (amyloid beta precursor like protein 2)
- C11orf24 (chromosome 11 open reading frame 24)
- UBL4A (ubiquitin like 4A)
- MIMS2 (mitochondrial inner membrane structural 2)
- HLA-A (major histocompatibility complex, class I, A)
- YBX3 (Y-box binding protein 3)
- EGR1 (early growth response 1)
- CEBPB (CCAAT enhancer binding protein beta)
- LY6E (lymphocyte antigen 6 family member E)
- NBEAL1 (neurobeachin like 1)
- HBEGF (heparin binding EGF like growth factor)
- TNFRSF10B (TNF receptor superfamily member 10b)
- ZFP36L1 (ZFP36 like 1 zinc finger CCCH-type)
- ZYX (zyxin)
- MYL12A (myosin light chain 12A)
- CCDC85B (coiled-coil domain containing 85B)
- MAP2K3 (mitogen-activated protein kinase kinase 3)
- NDUFS4 (NADH:ubiquinone oxidoreductase subunit S4)
- RPS19 (ribosomal protein S19)
- VRK3 (VRK serine/threonine kinase 3)
- SLC7A5 (solute carrier family 7 member 5)
- PDLIM4 (PDZ and LIM domain 4)
- RPS3 (ribosomal protein S3)
- RPS8 (ribosomal protein S8)
- RHOC (ras homolog family member C)
- SUN3 (Sad1 and UNC84 domain containing 3)
- GRINA (glutamate ionotropic receptor NMDA type subunit associated protein 1)
- LAMB3 (laminin subunit beta 3)
- RPS10 (ribosomal protein S10)

Decreased expression (101):
- SDF2L1 (stromal cell derived factor 2 like 1)
- UBE2C (ubiquitin conjugating enzyme E2 C)
- CXCL14 (C-X-C motif chemokine ligand 14)
- TUBB (tubulin beta class I)
- BMP4 (bone morphogenetic protein 4)
- AP1M2 (adaptor related protein complex 1 subunit mu 2)
- BIRC5 (baculoviral IAP repeat containing 5)
- CENPM (centromere protein M)
- TPI1 (triosephosphate isomerase 1)
- MTCH1 (mitochondrial carrier 1)
- QPRT (quinolinate phosphoribosyltransferase)
- JPT1 (Jupiter microtubule associated homolog 1)
- LDHA (lactate dehydrogenase A)
- PDLIM1 (PDZ and LIM domain 1)
- ID1 (inhibitor of DNA binding 1)
- EDN2 (endothelin 2)
- DTYMK (deoxythymidylate kinase)
- ARL4C (ARF like GTPase 4C)
- RRM2 (ribonucleotide reductase regulatory subunit M2)
- CCL26 (C-C motif chemokine ligand 26)
- MRPS34 (mitochondrial ribosomal protein S34)
- TMSB4X (thymosin beta 4 X-linked)
- PDXK (pyridoxal kinase)
- ATOX1 (antioxidant 1 copper chaperone)
- CSE1L (chromosome segregation 1 like)
- PDZD2 (PDZ domain containing 2)
- TFDP1 (transcription factor Dp-1)
- CRELD2 (CRELD disulfide isomerase 2)
- CALM2 (calmodulin 2)
- GP6 (glycoprotein VI platelet)
- CCT7 (chaperonin containing TCP1 subunit 7)
- LOC112694756 (uncharaterized LOC112694756)
- MVP (major vault protein)
- GLS2 (glutaminase 2)
- ENO1 (enolase 1)
- POLR3K (RNA polymerase III subunit K)
- RHOBTB3 (Rho related BTB domain containing 3)
- HRCT1 (histidine rich carboxyl terminus 1)
- KRT8 (keratin 8)
- KIF2C (kinesin family member 2C)
- SOX18 (SRY-box transcription factor 18)
- MARCKSL1 (MARCKS like 1)
- CALB2 (calbindin 2)
- MELK (maternal embryonic leucine zipper kinase)
- WNT11 (Wnt family member 11)
- LRR1 (leucine rich repeat protein 1)
- THY1 (Thy-1 cell surface antigen)
- VBP1 (VHL binding protein 1)
- DEF8 (differentially expressed in FDCP 8 homolog)
- CENPX (centromere protein X)
- TGFBI (transforming growth factor beta induced)
- MAB21L4 (mab-21 like 4)
- TOMM5 (translocase of outer mitochondrial membrane 5)
- SRSF2 (serine and arginine rich splicing factor 2)
- XRCC6 (X-ray repair cross complementing 6)
- EIF6 (eukaryotic translation initiation factor 6)
- KCNJ3 (potassium inwardly rectifying channel subfamily J member 3)
- NDUFAF8 (NADH:ubiquinone oxidoreductase complex assembly factor 8)
- SH3D19 (SH3 domain containing 19)
- PACSIN3 (protein kinase C and casein kinase substrate in neurons 3)
- NF2 (NF2, moesin-ezrin-radixin like (MERLIN) tumor suppressor)
- RASSF4 (Ras association domain family member 4)
- CAV1 (caveolin 1)
- TK1 (thymidine kinase 1)
- TMEM97 (transmembrane protein 97)
- CBX1 (chromobox 1)
- UQCR10 (ubiquinol-cytochrome c reductase, complex III subunit X)
- GINS2 (GINS complex subunit 2)
- WFDC3 (WAP four-disulfide core domain 3)
- TUBA1C (tubulin alpha 1c)
- CDCA2 (cell division cycle associated 2)
- HACD3 (3-hydroxyacyl-CoA dehydratase 3)
- TLN2 (talin 2)
- BORCS6 (BLOC-1 related complex subunit 6)
- LCTL (lactase like)
- ATP5MC1 (ATP synthase membrane subunit c locus 1)
- TMEM109 (transmembrane protein 109)
- NOL12 (nucleolar protein 12)
- ERG28 (ergosterol biosynthesis 28 homolog)
- PCLAF (PCNA clamp associated factor)
- CLIC3 (CLIC family member 3)
- PTP4A3 (protein tyrosine phosphatase 4A3)
- FEN1 (flap structure-specific endonuclease 1)
- GET4 (guided entry of tail-anchored proteins factor 4)
- APOL1 (apolipoprotein L1)
- MCM3 (minichromosome maintenance complex component 3)
- SUMO2 (small ubiquitin like modifier 2)
- ERBIN (erbb2 interacting protein)
- ZMPSTE24 (zinc metallopeptidase STE24)
- PDK2 (pyruvate dehydrogenase kinase 2)
- MCM7 (minichromosome maintenance complex component 7)
- DCTN2 (dynactin subunit 2)
- MRPL14 (mitochondrial ribosomal protein L14)
- CA12 (carbonic anhydrase 12)
- HOMER3 (homer scaffold protein 3)
- AP2M1 (adaptor related protein complex 2 subunit mu 1)
- TACC3 (transforming acidic coiled-coil containing protein 3)
- PCYT2 (phosphate cytidylyltransferase 2, ethanolamine)
- FIBCD1 (fibrinogen C domain containing 1)
- MRPS11 (mitochondrial ribosomal protein S11)
- COMMD4 (COMM domain containing 4)

Link: https://pubchem.ncbi.nlm.nih.gov/compound/16722832
